EOMES
Homo sapiens, Harmonizome dataset LINCS L1000 CMAP CRISPR Knockout Consensus Signatures

eomesodermin. This gene belongs to the TBR1 (T-box brain protein 1) sub-family of T-box genes that share the common DNA-binding T-box domain. The encoded protein is a transcription factor which is crucial for embryonic development of mesoderm and the central nervous system in vertebrates. The protein may also be necessary for the differentiation of effector CD8+ T cells which are involved in defense against viral infections. A similar gene disrupted in mice is shown to be essential during trophoblast development and gastrulation. Alternative splicing results in multiple transcript variants. [provided by RefSeq, May 2013] (NCBI Entrez Gene Database, 8320)

Link: https://ncbi.nlm.nih.gov/gene/8320
Set type: gene perturbation
Association: gene-gene associations by differential expression of gene A following perturbation of gene B
Measurement: gene expression by L1000 assay

Increased expression (249):
SSBP2, TM4SF1, BIK, MAGEA3, CXCL8, KRT7, GOLGA8A, ARL4A, LAMC2, HSPA1A, EIF5, AMIGO2, ADO, RELB, PLAAT3, CD55, GALNT7, MAF, S100A10, CD163, KRT19, ITGAV, ASNS, LSM5, DUSP10,
MRPS30, EIF2S3, CMAHP, PFDN4, LY96, ABCG1, CDKN1A, CD14, AMH, KLHL24, ARHGEF3, NEAT1, IMPA1, DEPTOR, PIR, GPRC5A, INPP4B, PMP22, TXLNA, SLC30A1, TIPARP, TGFBI, BHLHE41, RIN2, MAPK6,
DPYD, DDX3X, SPATS2L, CTTN, LXN, GNAS, RPS27L, REEP5, CCL18, MEX3C, FN1, ANXA1, KYNU, LTBP2, SLC20A1, CTSH, EGR2, DCLK1, DACT1, MXRA5, ALOX5, C1QB, SC5D, CHAC1, SMC1A,
SIK1, MAGEA12, GCH1, LBH, GALNT2, ELF1, XIC, THBS2, LAMB3, MAP7, GALNT3, MS4A6A, TCIM, TNFRSF10B, TACSTD2, GIMAP6, ARMCX6, KRT18, ST6GALNAC2, EFNA1, DOCK9, CCL13, CXCL13, GSR, AKR1C3,
SLC7A11, FUCA1, SMPDL3A, PICALM, ISG20, SOX4, PLXDC1, ARMCX3, HSPA6, PLAU, VPS13B, GALC, MS4A4A, ALDH1A1, EPS8, PSEN1, H2AC6, MORC4, BCL10, GPX2, PHLDA2, ITGB4, HOXB7, GSN, JUNB,
MAFB, EMP1, POU2AF1, LIMK2, TUFT1, KDM6A, DNAJB2, PLTP, IFI27, RIT1, CRIP1, ZMAT3, SDCBP, WDR7, FCGR2A, STC1, STAMBP, RNF6, BAZ2B, SLC12A2, ADAMTS1, POLDIP2, SMAD2, CHPT1, SH3TC1,
LMBRD1, TPD52L1, RMDN1, MIR22HG, SCG5, PELO, LEF1, F13A1, BRD2, SPATA20, PTHLH, PLK2, UQCRH, TSC22D1, EGR1, HDAC9, RAB9A, ICA1, OSBPL1A, RRS1, LUM, CPD, JMJD1C, ANOS1, TPK1,
GBP2, VSIG4, LDLRAD4, TAGLN2, SLC7A7, SLC39A4, GLRX, NEU1, SUSD6, AKAP8, SYNJ2, TOB1, TPRKB, CXCL5, DNAJC12, RFK, YWHAB, ENTPD4, INHBA, ITM2A, HNMT, GADD45A, H2BC5, SLC19A2, TARS1,
ATP5F1E, INPP1, AHR, MOB4, C3orf52, SERPINI1, PDLIM4, ASPH, HERPUD1, S100P, IFT20, TNFAIP3, ATF3, EPCAM, TAX1BP3, VAMP8, TPST2, DUSP6, ADRB2, DCN, IGF1R, OFD1, PSMB4, SLC38A6, RBM7,
DCTN6, MGAT2, MYO1B, IKBKE, CHMP2B, TWF1, COX7A1, USP9X, VAMP4, SLC35A3, OGT, RGS2, WSB2, EVI2A, LY75, PHYH, ODC1, CKS2, GPATCH2, PERP, PDCD10, NPL, SERPINE1, ZRSR2

Decreased expression (250):
NFATC3, DNAJA3, EIF1AY, CRABP2, FXYD6, FGFR3, MYBL1, MYBL2, SFRP1, MEIS2, KDM5D, ARG1, SPARCL1, ADH1B, IFITM2, BANK1, CXCL14, BIRC5, AURKB, CXCL12, SNAP25, IMPA2, GLO1, FAIM, PDZK1,
IDH2, STK10, AZGP1, ASF1B, LIG1, FOXM1, PRKACA, FGFR1, TIMM17B, SDC1, IFITM1, CRABP1, C7, FUS, PIMREG, KRT1, ASCL1, IFRD2, DES, CCNF, FASN, HERC5, GMPR, CACNA2D2, DLK1,
P3H2, CD74, PCSK1N, FHL1, HBB, KRT2, PAFAH1B3, KIF20A, SLC2A4RG, DSG1, IFITM3, RPS4Y1, CDC20, ACADVL, RAPSN, ANXA6, SIRT3, OLFM1, CELSR2, TROAP, TTC39A, BCHE, RNASEH2A, SPINK5, FBXO11,
MBOAT7, MCM2, S100A7, TMED9, USP13, DDX3Y, NRGN, LTF, DCXR, COL1A2, PTCH1, CAV1, PRG2, OPHN1, DENND2B, ISYNA1, CDCA3, BCL11A, LMNB2, TLCD3A, SCGB1D2, ALDOA, EMP2, PEG3, ACAT2,
ASPM, CRYBG1, EPHB4, CTDNEP1, TGFB1, H1-10, NCAPD3, SLC35E2B, PXMP2, TMEM38B, NBEAL2, BEX1, CEACAM8, CIT, TYRO3, HNRNPA3, RXRA, PCK1, KLK5, PRRC2A, CES1, SRC, COL4A3, TARP, CALML5,
PPP1R1A, LORICRIN, TNNT1, GNAI1, DEFA4, HELLS, TECR, KLHDC3, DCHS1, CEACAM1, PLEKHO1, FHOD3, KAZN, CLIC3, MMP9, CRCT1, GINS1, PSRC1, SNRPA, NHERF1, SLURP1, PXDN, NME4, DIRAS3, NPTX2,
TMSB15A, LCP1, TNNI2, HYOU1, PLEK, CAMP, PTOV1, RUVBL1, SERPINB8, CYP27A1, BPI, IPO9, TK1, GSTA1, YKT6, GATM, NKG7, SHMT1, TELO2, PTGER3, NEIL3, P4HB, FABP7, GTSE1, CHKB,
DLGAP5, ACP3, AOX1, TRIP6, RNF167, OASL, IGFBP2, GPC1, EEF1A2, RAB3B, LAMP5, HPD, CA2, NSD2, DHCR24, CCL5, GNB2, NT5DC2, BCKDK, PGC, SLC25A11, COQ2, TULP3, ECI1, ESPL1,
GNAL, SUB1, TP53, OIP5, NR5A1, PAH, AKR7A3, CD300A, B4GALT2, NDUFA7, CDCA4, SPARC, ECH1, KIF15, ICMT, FCN1, CSNK2B, LSP1, AGTR1, FBL, TCAP, SEPTIN10, PLIN2, FXYD2, EIF4EBP1,
DSC1, ILF3, PEX6, IRF8, PKMYT1, WRAP53, CARHSP1, GFRA1, APMAP, DCTD, AQP9, CLDN3, PDE4B, FSTL1, CRYM, RPS6KA1, AMPD1, PGAM1, TMT1A, RAD54B, HNRNPAB, SNCA, SLC22A17, GYPC, SF3B3
